Organism: Homo sapiens
Source: Enrichr library Disease Perturbations from GEO
Set type: genes differentially expressed in disease samples or models against controls
Resource: http://www.ncbi.nlm.nih.gov/geo/

Up-regulated or higher (336):
AADAC ABCG2 ABHD2 ACE2 ACKR4 ACSL1 ACTG2 ADGRG7 ADM ADRA2A AGT AK1 ALDOB ANKRD40CL ANXA3 ANXA4 APOBEC1 APOBEC3A APOL1 APOL6 AQP11 ASPN ASS1 ATP1B1 ATP2B1
BACE2 BCAR3 BCL2A1 BCO1 BTN3A3 C11orf86 C17orf78 C2CD4A C3orf85 C4BPA C4BPB CAPN8 CARD16 CASP1 CAV1 CCL11 CCL24 CCN2 CDA CDH3 CDHR2 CEACAM6 CERT1 CFB CFI
CHGB CHI3L1 CHN1 CHRDL1 CLC CLDN2 CMPK2 CNN1 CNN3 COL12A1 COL1A2 COL4A1 COL4A2 COL5A1 COL5A2 COL6A2 COL6A3 CORO2A CPS1 CSTA CTHRC1 CTNNB1 CTSE CXCL1 CXCL11
CXCL16 CXCL3 CXCL6 CXCL8 CYP2B6 CYP2C18 CYP3A4 DAO DCK DDX60 DEFA5 DEFB4A DHCR24 DHRS9 DLGAP5 DMBT1 DNAJC10 DPEP1 DQX1 DUOX2 DUOXA2 DUSP5 EGLN3 EPSTI1 ERRFI1
ESPL1 ETNK1 F3 FAM3B FBLN5 FCAMR FCGR3B FCN1 FKBP1B FLNA FLRT3 FRK FUOM GALNT4 GBA3 GBP1 GBP2 GBP3 GCH1 GCHFR GCLM GCNT3 GDA GDPD3 GINS1
GMDS GNG12 GORAB GREM1 GSDME H1-2 H2AC19 H2AC6 H2BC12 H2BC4 H3C10 HBA1 HBB HCAR3 HIF1A HKDC1 HMMR HMOX1 HSD17B2 HSPB3 HYAL1 IDO1 IFI27 IFI6 IFIT1
IFIT3 IFITM3 IGFBP2 IGHG2 IL1RN IRF1 IRF7 IRS2 ISG15 ISG20 ITGAV KRT20 L1TD1 LBH LCOR LINC00668 LIPG LNX2 LOC100506979 LOC100507025 LOC100507328 LOC643733 LPCAT1 LRRC66 LTF
LYN LYZ MALRD1 MAN1A1 MAPK6 MELK MEP1B MGAM MICAL2 MIR4435-2HG MMP1 MMP10 MMP12 MMP3 MRAP2 MT-ND6 MTTP MUC1 MUC2 MX1 MXRA5 MYL9 MYO6 MYRFL NFKBIZ
NICOL1 NMI NPTX2 NQO1 NR1H4 NT5C3A NTS OAS1 OASL OLFM4 OTC OVOS2P PARP12 PBK PDIA3 PDPN PEPD PIM1 PIP5K1B PLA1A PLA2G7 PLAAT4 PLEKHA1 PLIN3 PLS1
PLS3 PODXL PPP1R14A PRAP1 PRF1 PRKG2 PRSS23 PSENEN PSMB9 PSME2 PTGDS PTPRR PXDN RAB31 RAI14 RALA RARRES1 RASA4 RBBP5 RBMXL1 RBP2 REG1A REG1B REG4 RFK
RFLNB RGS18 RGS5 RRM2 RSAD2 RTEL1 RTP4 S100A8 S100A9 S100P SAMD9 SAMD9L SDR16C5 SEC23A SEMA3G SERPINA3 SETP4 SGK1 SHCBP1 SLC16A14 SLC16A4 SLC1A1 SLC23A1 SLC23A3 SLC30A10
SLC38A4 SLC46A3 SLC51A SLC51B SLC6A12 SLC6A14 SLC7A7 SLC7A9 SLC9A3-OT1 SMIM24 SMIM31 SNAP23 SNX10 SOD2 SPARC SPINK4 SPON2 SPP1 SPPL2A STAT1 STK17B STOM SULF1 SYTL1 TAGLN
TAP1 TCIRG1 TCL1A TCN1 TFF1 TGFBI TIMP1 TM4SF20 TM4SF4 TMEM119 TMEM139 TMEM158 TMT1B TNC TNFRSF1B TNIP3 TOB1 TPK1 TRAM1 TRHDE TRIM22 TRIM31 TTPA TUBB6 TYRP1
UBD UBE2L6 UGCG UHRF1 UNC5CL VCAM1 VNN1 WARS1 WNT5A XDH ZC3H12D

Down-regulated or lower (264):
CAMK1D BEX2 SLC60A1 LOC100505584 CFH AEN ADIRF TLCD1 HSD3B2 IRF6 RETREG1 C8orf33 CCDC159 PAIP2B SH2D6 KCTD6 GNG13 TFCP2L1 IGLV4-60 ATP2C2 PDCD2L TNFRSF17 CKB CDK4 ZNF324
GCG ID2B DMAP1 CXCL13 NOX1 MS4A7 TMEM39B TMEM141 ARSL EYA2 VEGFB ISX STARD10 PDGFD GGH ADAMDEC1 RAPGEFL1 TTC13 INSL5 G0S2 TPSAB1 LDHD GLDN ZKSCAN4 GPR15LG
GSTO2 GAS6 NUPR1 LINC00261 CPA3 LOC100506848 KIF22 PRKY BEX4 TRAPPC6A LOC729162 CP FXYD1 PRR5-ARHGAP8 F13A1 NHEJ1 RARRES2 ZNF165 GSTM2 HSPA2 EPHX1 SPINK5 TSPAN7 SST EIF4EBP3
CANT1 IL1R2 VSIG2 PRKX EIF4EBP1 LRFN4 ACSM3 SLPI NDUFB10 STMN2 NRARP MRPS2 EPHB2 PNLIPRP2 PRAC1 CCL23 ELAPOR1 LOC150776 MT1M MRPS9 SCNN1B PXMP2 HMGCS2 IL10RA ADCY6
USP10 PTN ALDOC KLK1 NCR3LG1 MT2A SLC25A38 PARM1 KTI12 EXOSC5 HAPLN1 MT1G DHRS11 APOO VPS51 AQP8 METTL1 PFKM FRZB ZNF629 PYY ENDOD1 GHR PKP2 ZNF593
EBPL MAMDC2 CDX1 ARHGAP27 C9orf152 FAM3D HAGH PRMT6 CA7 ZDHHC23 BMX DMTN ECHDC3 SNX15 LEFTY1 BEST4 TRABD2A POU2AF3 MT1F TMEM98 MT1X NPY ABCA8 FBXO25 GDF15
IMPA2 ADH1C GPR108 SCUBE2 ORAI1 ZNF317 DHX38 EPB41L4A-AS1 TMEM216 PRDX5 USP21 TOX2 PPP1R1B ZBTB16 RPS4Y1 LOC286161 LOC101929549 QPRT MT1E CCL19 ZP3 ACSF2 GEMIN4 ITPA PIGZ
KIT CWH43 EIF2B4 NXPE4 PCSK1N BRINP3 HOXA5 HEPACAM2 IGFBP4 PROS1 VIPR1 AMN DNTTIP1 MST1 SPESP1 FAM107A SNHG19 ARHGEF34P RETNLB BEST2 NLRP2 GRN KCNN4 SPINK2 SPIB
RNF43 AMT VARS1 TSLIG3C NDRG2 SCARA5 AMPD1 TSPYL2 HOXB13 NXPE1 TTR CPVL ZNF354A DPP10-AS1 NOP2 SLC13A2 CLDN8 FXYD6 TXNDC16 C1QC MT1HL1 CLK1 PRAC2 SPATA20 MARS2
SLC44A4 HSP90AB1 RFLNA HPGDS BIN2 GSTM1 CD177 LGALS2 MT1H CDHR1 DLEU1 AIFM3 RBM42 MUC20 NOB1 CCL8 MFAP4 WBP2 SMAGP TPSB2 BGLAP PRADC1 STOML2 SELENBP1 HSD11B2
DNAL4 TMEM72 ST6GALNAC6 SAMD13 MCOLN2 HSD17B8 SLC26A2 KHDRBS3 C1S CFD UGT2A3 MAOA SPATC1L DHRS4

Gene set: ulcerative colitis DOID-8577 human GSE22619 sample 710
Study: GSE22619
